# PREP

Organism: Homo sapiens
Source: Harmonizome dataset CM4AI KOLF21J CRISPRi Gene Perturbation Atlas
Set type: gene perturbation
Association: gene-gene perturbation associations by differential expression of gene A following perturbation of gene B
Measurement: gene expression by RNA-seq

prolyl endopeptidase. The protein encoded by this gene is a cytosolic prolyl endopeptidase that cleaves peptide bonds on the C-terminal side of prolyl residues within peptides that are up to approximately 30 amino acids long. Prolyl endopeptidases have been reported to be involved in the maturation and degradation of peptide hormones and neuropeptides. [provided by RefSeq, Jul 2008] (NCBI Entrez Gene Database, 5550)

Increased expression (257):
MAP1LC3C, SPATA31A6, IL22RA1, NCMAP, TMEM176B, TRIM17, TRIM15, UPB1, CCNB3, RRAD, SIRPB2, ZBTB42, ENTHD1, SLC26A3, FAM167A, MTNR1B, LOC390937, PRB1, ARHGDIG, MS4A6E, HMGCLL1, FOLR1, IL11RA, PDE6A, CLEC12A,
SLC6A1, NME5, SKOR2, MMP20, IL2RB, JCHAIN, SULT6B1, RSPH1, NWD2, EPHB3, ARSH, LHX1, FGF7, GRM5, CRYGB, NANOS2, RGPD3, FFAR4, KCNJ8, LYVE1, C6orf58, OLIG1, LILRB3, NEU4, GABRA4,
GPR26, ADAMTSL5, NLRP10, WFDC11, CIMIP2A, ACP3, GNGT2, HAO2, PCDHGA9, LDB3, FRG2C, GSG1L, SLC1A4, IQCF3, SRPK3, PDCD6IP, ANGPTL8, TOMT, DNAI7, EPCIP, FAM240C, H2BK1, SMIM45, NFILZ, JHY,
CBY2, VXN, CFAP100, CPLANE2, CCDC187, ZNF441, TSPAN8, PRR4, C1QL3, GUCY1A2, CFAP45, ESR1, SLC9A2, GPATCH4, CIROZ, TACSTD2, TMEM236, CLIP4, CDKN2A, OVOL1, HSDL2, OR52E4, PCP4L1, GCSAM, F5,
ABCA9, SLC22A8, PRDM7, DLK2, ABCB11, GPR83, OR2D3, EDAR, RDH16, DCAF12L1, SPATA3, NPHS2, CPA5, TAF7L, CBX8, KCNN4, IL19, CHI3L1, PPP1R14C, CNGB3, AKNAD1, WFDC6, INHA, DCAF12L2, P2RY12,
PCDHGB5, TMEM132E, DNAH12, DNAH10, RESP18, ADORA3, HSPA1L, IL21R, KLK14, C20orf144, EFCAB12, MSMP, IGIP, RIN1, BHMT, MEPE, ADAM12, CNGB1, NPY2R, FCER1G, KCTD19, LOXHD1, PFN4, TEX11, SUPT20HL1,
SIRPD, CRYBA1, ZNF750, GFRAL, NTN5, PENK, OR4D2, SH2D1B, ITGAD, FRS3, PITX1, AMER2, KCNJ15, MLC1, ITPKA, TRPM6, HTR4, SLC8A3, ZBED6, FOXP3, FGF16, SLCO1C1, PADI1, PADI3, PADI6,
ANXA1, RP1, NLRP5, CARD9, SUN3, TBC1D28, TBC1D26, MC5R, FGF10, BCKDK, RPH3A, FTCD, MRPL53, GHRHR, TMSB10, PDE1C, WDR74, SLCO3A1, AFP, GTF2B, C3orf80, SLC6A3, IFIT1, XXYLT1, ERMAP,
ZNF404, MMP10, TMEM126A, CAND1, COG6, NAA15, SLC66A1, PRSS53, ASXL3, CYP11A1, CTC1, CERS5, SOX6, KLHL15, HAS1, MRGPRF, PFKM, MRPL14, RXRB, SGPL1, TMEM178A, CA8, CLP1, MSL3, LRMDA,
DNAAF9, TMEM269, PLEKHA2, TJAP1, CEP112, ARAP3, SGPP2, CILK1, RNF19A, ZNF334, CHD4, DNAJC5, PCSK7, MED17, ASXL2, CCDC177, RAD23B, CHRNE, CCT4, CD83, PDE6D, ANKDD1A, BCL2L10, MCU, CPTP,
HBEGF, FANK1, NDNF, KCNK10, FCRL5, STXBP6, MAML2

Decreased expression (117):
ZNF823 FN3K ZCCHC10 DCDC2 KCTD4 CD302 F3 FIBCD1 PF4 DYDC2 AVPI1 TLE2 RELA ARHGAP45 FAAP100 INTS11 PIERCE1 FXYD2 LRRC8E PDE6G DNAAF19 KISS1R ACTR3C PCDHA1 IFI6
RPS6KA4 TLCD2 SULT1A3 MEI1 GABRA1 NR4A3 SHISA7 A1CF LRRC39 SMARCD3 ADAM32 IL6ST MAPK15 SYNPO SERPINA5 ELFN1 LRRC17 ACSBG2 TPTE2 MISP3 REELD1 UPK1A GABRR2 HSD17B1 KMO
PCDHB13 CLIC1 SV2C GZMM C1QTNF1 DNAJC10 CLDN23 MLANA LCP2 ZNF511 BUB1B-PAK6 CHST3 PHF7 PALM PKP3 CENPVL3 ECHDC3 RASSF3 HTRA3 SF1 BBIP1 C6orf62 ATL2 BMP6 ZW10
MMD2 SMC1B LPIN3 SLK EXOC7 TSPO BMI1 CEP72 SIRPA ADCK2 BNIP3L TTC39A HRH3 TMEM87A RBM23 ATXN2L WDR41 DNPEP SKIL BRWD3 SIN3A ZBTB22 DNAJB2 OR2A42 NAA16
ARL14EP QTRT1 RUMY4 SNRPD1 KIAA0319L FANCD2 POFUT1 PTDSS1 ATP13A3 DCHS2 OSBPL8 PAPSS2 WDFY2 TNFRSF10A APPBP2 KLHL13 TRAPPC2L
